# BRD-K07768565

Organism: Homo sapiens
Source: Harmonizome dataset LINCS L1000 CMAP Chemical Perturbation Consensus Signatures
Set type: small molecule perturbation
Association: gene-small molecule associations by differential expression of gene following small molecule perturbation
Measurement: gene expression by L1000 assay

Increased expression (32):
RAC2, CBR3, ZDHHC6, MAFF, PLSCR1, CCL15, GPATCH2L, ARMH3, IFT27, HTRA1, DNAAF11, STAT5B, FDPS, CFAP46, ACSL5, BEND5, NDP, MILR1, MYLK3, PDCD1LG2, NPTXR, PLEKHS1, MCF2L, NR2E1, VSIG10,
MYLIP, CETN2, SORBS2, MAPKAPK5, TTLL5, TMEM8B, SAT1

Decreased expression (45):
NFATC3, TNFRSF21, PCDHA9, MAP2K5, FXYD2, SHBG, GSE1, FLRT3, SCTR, PNLIPRP1, SLC6A15, VPS13A, AURKC, CTRB2, SLC4A1, CDK3, CTAGE9, CELA3B, STYXL1, PDE7B, EXPH5, ANK1, GDF2, CLPS, TARBP1,
TRPV6, CTRL, TBXT, TSPAN32, HBD, NPY6RP, EML4, CNGB3, LPCAT3, AQP1, SIM1, SV2B, ARHGAP44, HHLA1, EFR3A, MTPAP, PCDHB3, SLC38A1, DNAJA3, ABCF2
